Organism: Homo sapiens
Source: Harmonizome dataset LINCS L1000 CMAP CRISPR Knockout Consensus Signatures
Set type: gene perturbation
Association: gene-gene associations by differential expression of gene A following perturbation of gene B
Measurement: gene expression by L1000 assay

Increased expression (250):
SDC2, TIMP3, DYNLL1, ID1, PROM1, ANGPT1, NFATC3, CCDC85B, TGFBR2, CRIP2, ITGA6, TMT1A, PFKL, EMP1, MECOM, GNAS, SLIT2, RDX, RGCC, ARHGAP29, MGP, CDC42, SNX11, FABP4, IGFBP2,
DKK1, H2AX, CDS1, GPX3, USP7, FST, UBE2S, NELL1, ENPP2, TFPI, PHACTR2, PRDX2, ABCD3, TMEM14B, LCP1, CD164, CREB1, KIF14, ABCC3, FKBP1B, EPS8, CHI3L1, PSD3, LMAN1, GMDS,
FBN1, NMU, SRSF10, GNA11, FAM3C, GLTP, ADORA2B, CPE, DCK, PRMT1, GPSM2, ITGAE, FRZB, ADGRF5, LRP5, GCHFR, CLDN4, CPVL, TMEM168, ADK, ATF1, SIVA1, CDC20, EFNB2, MARCHF7,
ID3, TSPAN13, SELENOP, CLEC3B, CP, TMSB15A, KLHDC3, LOXL1, EFEMP1, RPA3, ADH1B, RAMP1, GTPBP8, GET1, ITM2A, RCAN2, CD14, GARS1, SREBF1, RNASE1, RBM3, CLU, ACKR3, MYO5C, MCOLN1,
BARD1, NEDD9, CYBRD1, MANSC1, ZW10, HEBP2, CCNG2, SMC1A, CLDN3, SPRY1, CRLF1, F2R, EXOSC4, IFRD2, SELENOF, TSPAN12, USP13, SLBP, HACD3, CAV1, LIMCH1, GUCY1A1, DGKZ, NDUFB6, SCRG1,
AHR, H1-10, CD302, LYZ, SYNGR3, ABCG1, CALD1, GUCY1B1, AP1S1, ITGBL1, IFT57, HSD17B2, ELN, CTSD, SLC37A4, MLF1, CDKN3, CXCL14, ZNF91, SSBP2, FERMT2, CEL, GUK1, SLC2A4RG, DPT,
RETREG1, PBK, LRBA, TMEM50B, CSRP3, IDH2, NRN1, PLPP3, MOXD1, CCNA2, CD58, MEOX1, MRPS18B, CYC1, HNRNPA0, NDUFAF3, AKR7A2, HMGA1, SLC9D1, CHMP6, HCRTR1, CHN1, RAD21, DLGAP5, CEP350,
DLG1, SGCE, HMGB2, CBX6, MXRA8, ATP5ME, SNX5, PTK2, POLR2D, PUDP, TRPS1, ABHD17A, MPC2, SDHD, MGAT4B, ACTN4, TMEM204, MRTFB, NR0B2, FAM171A1, CASP2, DLST, CDH11, DDHD2, TSPAN6,
PLEKHF2, HOXC6, KIFC1, ALG5, NAA15, LDLRAD4, METTL5, SCAMP1, LSM6, PPL, AKAP1, UBA2, SDF4, SGPP1, PEG3, SAMD4A, GDE1, CDCA3, ATP5MG, NT5DC2, EIF1AX, UTRN, ANPEP, NINJ2, FAM120A,
COLEC12, FOXC1, TMEM259, TMEM165, PPA2, MAPK14, DPYD, YIPF5, YIF1A, PDPK1, SAC3D1, GUSBP3, ARMCX3, MRPS12, ATAD2, KRT7, FASN, ENPP1, FBN2, COMMD8, SCAMP2, CRK, EIF4G1, ZNF395, FOXG1

Decreased expression (249):
MX1 IFI27 PDZK1IP1 LGALS3BP HERC6 IFIT3 HERC5 RBM34 IFIT1 TRIM22 CDKN1A IFI16 SERPINB2 IFI6 STAT1 ISG20 OAS2 HSPA6 WARS1 IL32 CCL5 IFI44L OAS1 RALB MAP4K4
OAS3 WT1 IRF9 ZNF532 CFB SLC7A7 TUBB2A RCAN1 TCN1 UBE2L6 ATF3 IFITM1 SERPINB4 GREB1 TPM2 TNFSF10 MYO1C SERPINE2 PSMB9 PRAME KRT14 SLC7A5 ABCC4 TNFAIP3 HSPA1A
FOSL2 LCN2 HSPB8 CXCL10 IFI44 IRF7 NKX3-1 ADAR MSMB TNFRSF10B PAK1 BTG2 IFI35 RSAD2 PLA1A ACP3 LAMP3 CXCL11 ISG15 BST2 PARP12 NKG7 KRT6A SUPV3L1 MATN2
SRD5A1 JCHAIN TYMP GM2A RELB PRKCA BIRC3 PTHLH S100A12 VLDLR GBP2 S100A10 MX2 GLOD4 RIGI COL5A2 TAP1 PFKFB3 EIF1AY SIK1 SP110 PPBP GAB2 IGFBP6 RAB5B
KLK2 CALML3 COL7A1 TARP RUNX3 KLK11 KLK10 AIM2 TPP1 GLUD1 FOSB APOL1 GBP1 KLK3 OASL GMPR SERPINH1 IGF1R ENAH MYOF KRT13 LAMC2 OPTN PLAAT4 IRS2
RASSF2 FKBP11 SAT1 COL16A1 AKR1B10 IFIT2 KDM5D MT1X P3H2 ABLIM1 CXCL5 GOLM1 SERPINB3 RTP4 CDH3 PAEP ACLY DNAJB1 NSG1 UPF3B IL2RG GPR137B APOBEC3A XAF1 PMEL
CYP4B1 BASP1 SORD FBXO11 XBP1 TDRD7 CSRP2 GATA6 SIRPA TAOK3 IER5 TIPARP SPOCK1 TADA2A RRAD PLAT SLPI APOL6 TBX3 CDH2 TTC39A NEFH ITGAM KBTBD11 GUCY2C
SLC18A1 NPC2 KRT5 SULT1C2 ABHD4 LBH TRIM21 HNRNPA1 DDX60 PLXNC1 HSPA12A ATF5 MLPH SP140L FOXJ3 GDI2 CEMIP2 INHBE HMGCS1 ZDHHC6 DTX4 OGT IRF1 BAG3 NEO1
CELSR1 STK26 TAPBP ANK2 HNRNPU MEIS1 CORO1C MMP10 GRN DPYSL3 NXF3 VNN1 FNBP1 PANX1 GJA1 APOL2 ADGRE1 PF4 SPRR3 DDX42 DDB2 TRANK1 SLC30A1 SP100 DNMBP
HGD JMJD6 INSL4 CCT3 FGG ADNP2 ZC3H12A KLRK1 IFIT5 BABAM2 SMS TARBP1 NAV3 SAMD9 MFAP3L MSN S100A7 VAMP1 AMACR DUSP5 RGS20 CAPN3 AMMECR1 IGF2BP2

Gene set: GCAT
glycine C-acetyltransferase. The degradation of L-threonine to glycine consists of a two-step biochemical pathway involving the enzymes L-threonine dehydrogenase and 2-amino-3-ketobutyrate coenzyme A ligase. L-Threonine is first converted into 2-amino-3-ketobutyrate by L-threonine dehydrogenase. This gene encodes the second enzyme in this pathway, which then catalyzes the reaction between 2-amino-3-ketobutyrate and coenzyme A to form glycine and acetyl-CoA. The encoded enzyme is considered a class II pyridoxal-phosphate-dependent aminotransferase. Alternate splicing results in multiple transcript variants. A pseudogene of this gene is found on chromosome 14. [provided by RefSeq, Jan 2010] (NCBI Entrez Gene Database, 23464)
Link: https://ncbi.nlm.nih.gov/gene/23464
